LJP006 A549 24H-AS-605240-1.11
Homo sapiens, Enrichr library LINCS L1000 Chem Pert

Set type: genes differentially expressed after treatment with a drug or compound
Resource: https://clue.io/

Up-regulated or higher (57):
- RASGRP1 (RAS guanyl releasing protein 1)
- GSTA1 (glutathione S-transferase alpha 1)
- HLA-B (major histocompatibility complex, class I, B)
- SLC6A8 (solute carrier family 6 member 8)
- DEPP1 (DEPP autophagy regulator 1)
- HPGD (15-hydroxyprostaglandin dehydrogenase)
- TSPAN13 (tetraspanin 13)
- DSP (desmoplakin)
- APOA1 (apolipoprotein A1)
- SLC37A4 (solute carrier family 37 member 4)
- TKTL1 (transketolase like 1)
- MAOB (monoamine oxidase B)
- GLS (glutaminase)
- DDX3Y (DEAD-box helicase 3 Y-linked)
- HSPB8 (heat shock protein family B (small) member 8)
- C1orf115 (chromosome 1 open reading frame 115)
- HERC6 (HECT and RLD domain containing E3 ubiquitin protein ligase family member 6)
- HTATIP2 (HIV-1 Tat interactive protein 2)
- HLA-F (major histocompatibility complex, class I, F)
- TGFBR3 (transforming growth factor beta receptor 3)
- SH3BGRL (SH3 domain binding glutamate rich protein like)
- TMT1A (thiol methyltransferase 1A)
- ZBTB16 (zinc finger and BTB domain containing 16)
- SERPINA3 (serpin family A member 3)
- SERPINA1 (serpin family A member 1)
- HMOX1 (heme oxygenase 1)
- COL4A2 (collagen type IV alpha 2 chain)
- SCGB1A1 (secretoglobin family 1A member 1)
- PDZK1 (PDZ domain containing 1)
- NDRG1 (N-myc downstream regulated 1)
- COL4A1 (collagen type IV alpha 1 chain)
- EPB41L3 (erythrocyte membrane protein band 4.1 like 3)
- CKB (creatine kinase B)
- GJA1 (gap junction protein alpha 1)
- IFI6 (interferon alpha inducible protein 6)
- PIEZO2 (piezo type mechanosensitive ion channel component 2)
- IFI27 (interferon alpha inducible protein 27)
- FOLR1 (folate receptor alpha)
- DUSP22 (dual specificity phosphatase 22)
- NEDD9 (neural precursor cell expressed, developmentally down-regulated 9)
- CYFIP2 (cytoplasmic FMR1 interacting protein 2)
- HLA-C (major histocompatibility complex, class I, C)
- SERPINE1 (serpin family E member 1)
- ISG15 (ISG15 ubiquitin like modifier)
- CLU (clusterin)
- CPM (carboxypeptidase M)
- CCL20 (C-C motif chemokine ligand 20)
- AK4 (adenylate kinase 4)
- ST6GALNAC2 (ST6 N-acetylgalactosaminide alpha-2,6-sialyltransferase 2)
- JADE2 (jade family PHD finger 2)
- NEO1 (neogenin 1)
- BIRC3 (baculoviral IAP repeat containing 3)
- SLC26A2 (solute carrier family 26 member 2)
- GSTA4 (glutathione S-transferase alpha 4)
- SLC1A1 (solute carrier family 1 member 1)
- EPHX1 (epoxide hydrolase 1)
- IFIT1 (interferon induced protein with tetratricopeptide repeats 1)

Down-regulated or lower (49):
LAP3, IER3, ALDH1A3, ANXA3, SLC20A1, CD200, HBEGF, GALNT6, ASCL1, MXRA5, ARHGAP29, TFAP2B, EMP1, FOSL1, SPRY2, SOX9, EPHA2, ZBED2, PHLDA1, EREG, ARL4C, PRSS3, FERMT1, CTNNAL1, DACH1,
DUSP6, ID1, CXCL9, IL1R2, FKBP14, USP6NL, RGS2, ODC1, TCF4, S100P, ITGB1BP1, ST3GAL5, GBP1, LYZ, ETV1, CCND1, AREG, FABP4, DUSP4, ALCAM, DHRS2, S100A8, CDKN2A, PCP4
